VCY
Homo sapiens, Harmonizome dataset CM4AI KOLF21J CRISPRi Gene Perturbation Atlas

variable charge, Y-linked. The protein encoded by this gene is a member of a family of human VCX/Y genes. This gene family has multiple members on both X and Y chromosomes, and all are expressed exclusively in male germ cells. Members of the VCX/Y family share a high degree of sequence identity, with the exception that a 30-bp unit is tandemly repeated in X-linked members but occurs only once in Y-linked members. VCX/Y genes encode small and highly charged proteins of unknown function. This gene encodes a small, positively charged protein. The presence of a putative bipartite nuclear localization signal suggests that this gene encodes a nuclear protein. The genome has two identical copies of this gene within a palindromic region; this record represents the more centromeric copy. [provided by RefSeq, Jul 2008] (NCBI Entrez Gene Database, 9084)

Set type: gene perturbation
Association: gene-gene perturbation associations by differential expression of gene A following perturbation of gene B
Measurement: gene expression by RNA-seq

Increased expression (206):
TRHR, DDTL, CLIP4, CD8B, TAL2, NR1I2, CHRNA6, KCNJ13, SV2B, VWA3A, DPEP1, LRRC71, BTNL2, COL15A1, DES, ACRV1, ZNF804B, GPA33, CALY, MMP26, HJV, DCAF12L1, GSDMA, MYRF, TMPRSS11D,
MAP3K7CL, PCDHB9, TRIM14, RAI2, SLC26A1, TMPRSS11A, VWA5B1, CHRND, VWA5B2, SLC39A4, OR6A2, PRSS36, YY2, TMEM121, BRICD5, GNRH2, KRT77, TMC2, RGPD3, PTGER2, AFM, GJB5, SLC22A13, C6orf58, LILRB4,
FCRL5, GCKR, SFTPD, IFT80, SPMAP1, GRK3, SLF2, HDGFL3, NECTIN4, ZAR1, ST6GALNAC2, CAPN9, ALX1, SMIM38, PLAAT2, TEX53, LOC124906010, LY6L, H2AP, SPACDR, MINAR2, CFAP119, MINAR1, ALX3, PNLIPRP2,
MUSTN1, TMIE, C5orf58, ACTL10, GJD2, SOX21, KLF14, P2RY4, NRN1, FAM43B, ARHGAP9, C1QTNF9B, ZPR1, PROZ, ARL14EPL, GPR132, SAA4, C1QTNF3, APOBEC4, NDRG1, SLC36A2, CD248, CREG2, SPINK9, OLFML1,
GOLGA6C, SEBOX, KLHL6, ZBP1, CH25H, GNA15, GFI1B, PCDHGB2, VMAC, TSPAN32, CD177, FADS6, CHRM1, C2CD4B, PHF1, EVI2A, CCDC78, ABLIM3, CCDC171, CDH22, ZNF497, PRH2, PRSS33, NR5A1, DLX3,
VAV1, ANKRD53, ZC3H12D, RAD9B, P2RX6, BCO1, IFITM5, RANBP3L, OR10G3, CLCF1, HIC1, SDSL, ERAP2, ADAM20, TAS2R46, VENTX, PRSS22, IL32, GGN, NR2F2, C22orf23, SSH1, CYP27B1, HMX1, ZNF816,
RTP3, FGF16, SLC8A3, TSKS, PNLDC1, ACADL, SPDYE17, RASD2, THAP5, SHROOM1, ALDH5A1, RDH12, SPDYE21, CSGALNACT2, ATP8B4, SLC22A31, MGMT, ZNF567, PGAM2, GATD3, RO60, LRRC47, ENTPD4, RABEP1, JOSD1,
SBNO1, IRF2BP2, KIF21A, MED11, RPS29, RSPO4, SNX6, CFAP69, C1orf56, COQ4, SEC23B, DENR, COPS2, RTCB, TMEM216, CD99, DSE, SFXN2, GHRL, KIF5A, SLC25A28, ZIC2, AK9, GSK3B, MTARC2,
SLC17A9, SLC17A5, CEP120, UBE2Q1, PCGF6, GPC6

Decreased expression (111):
- PEX16 (peroxisomal biogenesis factor 16)
- ZNF485 (zinc finger protein 485)
- ZNF468 (zinc finger protein 468)
- BOD1L1 (biorientation of chromosomes in cell division 1 like 1)
- ERAP1 (endoplasmic reticulum aminopeptidase 1)
- SOX6 (SRY-box transcription factor 6)
- MYH11 (myosin heavy chain 11)
- MAPK14 (mitogen-activated protein kinase 14)
- LAYN (layilin)
- GALR1 (galanin receptor 1)
- PLEKHD1 (pleckstrin homology and coiled-coil domain containing D1)
- ISG15 (ISG15 ubiquitin like modifier)
- SLC3A1 (solute carrier family 3 member 1)
- ACYP2 (acylphosphatase 2)
- HYKK (hydroxylysine kinase)
- PITPNM3 (PITPNM family member 3)
- ATG9A (autophagy related 9A)
- RNF212 (ring finger protein 212)
- PABIR1 (PP2A Aalpha (PPP2R1A) and B55A (PPP2R2A) interacting phosphatase regulator 1)
- PLPPR2 (phospholipid phosphatase related 2)
- H2AC14 (H2A clustered histone 14)
- GRIN3A (glutamate ionotropic receptor NMDA type subunit 3A)
- PLAC8 (placenta associated 8)
- SLC4A4 (solute carrier family 4 member 4)
- SMPD2 (sphingomyelin phosphodiesterase 2)
- C6orf136 (chromosome 6 open reading frame 136)
- TMEM269 (transmembrane protein 269)
- SF3B1 (splicing factor 3b subunit 1)
- PIH1D1 (PIH1 domain containing 1)
- PRNP (prion protein (Kanno blood group))
- CAPZA2 (capping actin protein of muscle Z-line subunit alpha 2)
- AKAP6 (A-kinase anchoring protein 6)
- FAM86B2 (family with sequence similarity 86 member B2)
- PLA2G2A (phospholipase A2 group IIA)
- SCN2A (sodium voltage-gated channel alpha subunit 2)
- ACHE (acetylcholinesterase (Yt blood group))
- TNFRSF13C (TNF receptor superfamily member 13C)
- RGL4 (ral guanine nucleotide dissociation stimulator like 4)
- FSCN3 (fascin actin-bundling protein 3)
- PCDHA5 (protocadherin alpha 5)
- OLFM3 (olfactomedin 3)
- HLA-DMB (major histocompatibility complex, class II, DM beta)
- EGFL8 (EGF like domain multiple 8)
- DHX58 (DExH-box helicase 58)
- NCAN (neurocan)
- PDE11A (phosphodiesterase 11A)
- ADGRE5 (adhesion G protein-coupled receptor E5)
- BNIPL (BCL2 interacting protein like)
- TM4SF18 (transmembrane 4 L six family member 18)
- GABRB2 (gamma-aminobutyric acid type A receptor subunit beta2)
- TM6SF1 (transmembrane 6 superfamily member 1)
- TAFA2 (TAFA chemokine like family member 2)
- PPP1R42 (protein phosphatase 1 regulatory subunit 42)
- ZNF404 (zinc finger protein 404)
- AMIGO1 (adhesion molecule with Ig like domain 1)
- TGM2 (transglutaminase 2)
- STAC3 (SH3 and cysteine rich domain 3)
- ACSL1 (acyl-CoA synthetase long chain family member 1)
- IGF1 (insulin like growth factor 1)
- DNAJC28 (DnaJ heat shock protein family (Hsp40) member C28)
- AGBL4 (AGBL carboxypeptidase 4)
- BEST2 (bestrophin 2)
- PCDHB14 (protocadherin beta 14)
- NRG1 (neuregulin 1)
- TULP2 (TUB like protein 2)
- CCDC121 (coiled-coil domain containing 121)
- JAKMIP1 (janus kinase and microtubule interacting protein 1)
- CEL (carboxyl ester lipase)
- ADORA1 (adenosine A1 receptor)
- OR52A1 (olfactory receptor family 52 subfamily A member 1)
- SESN3 (sestrin 3)
- BARX1 (BARX homeobox 1)
- CLDN18 (claudin 18)
- LPCAT2 (lysophosphatidylcholine acyltransferase 2)
- NENF (neudesin neurotrophic factor)
- TSPAN12 (tetraspanin 12)
- WNK1 (WNK lysine deficient protein kinase 1)
- CORO1B (coronin 1B)
- ZNF182 (zinc finger protein 182)
- RAB4B (RAB4B, member RAS oncogene family)
- MRPS7 (mitochondrial ribosomal protein S7)
- DCAF15 (DDB1 and CUL4 associated factor 15)
- ZSCAN31 (zinc finger and SCAN domain containing 31)
- DUSP1 (dual specificity phosphatase 1)
- ITPKB (inositol-trisphosphate 3-kinase B)
- DOCK4 (dedicator of cytokinesis 4)
- MOXD1 (monooxygenase DBH like 1)
- HDIP1 (HDAC and MIER1 interacting protein 1)
- RAB2B (RAB2B, member RAS oncogene family)
- SERP2 (stress associated endoplasmic reticulum protein family member 2)
- LYPD3 (LY6/PLAUR domain containing 3)
- CAMK1 (calcium/calmodulin dependent protein kinase I)
- USP27X (ubiquitin specific peptidase 27 X-linked)
- XPO1 (exportin 1)
- H2BC18 (H2B clustered histone 18)
- TEPSIN (TEPSIN adaptor related protein complex 4 accessory protein)
- DNLZ (DNL-type zinc finger)
- GTPBP8 (GTP binding protein 8)
- B4GALT1 (beta-1,4-galactosyltransferase 1)
- NGLY1 (N-glycanase 1)
- ITPR1 (inositol 1,4,5-trisphosphate receptor type 1)
- PELI1 (pellino E3 ubiquitin protein ligase 1)
- GPR108 (G protein-coupled receptor 108)
- CD163L1 (CD163 molecule like 1)
- ZNF469 (zinc finger protein 469)
- BCAN (brevican)
- C12orf76 (chromosome 12 open reading frame 76)
- FAAH (fatty acid amide hydrolase)
- SYNC (syncoilin, intermediate filament protein)
- TMEM74 (transmembrane protein 74)
- IL20RA (interleukin 20 receptor subunit alpha)
